Perturb_2690_KD_BMOR_SRP344304
Homo sapiens, Harmonizome dataset PerturbAtlas Signatures of Differentially Expressed Genes for Gene Perturbations

KD perturbation targeting BMOR in breast cancer cell MDA-MB-231 brain metastasis tissue (Study accession: SRP344304) (PerturbAtlas)

Set type: gene perturbation
Association: gene-gene perturbation associations by differential expression of gene A following perturbation of gene B
Measurement: gene expression by RNA-seq

Increased expression (100):
KRT19, FOS, SLC16A3, ESAM, COL18A1, KRT7, IL1A, HCLS1, SEMA3B, MXRA8, ABCA2, JUP, BAHCC1, NELL2, SEMA6B, CARD11, HTRA1, FAM20C, ARHGAP45, DEPP1, MST1R, PLXNB3, LOXL4, LAMA5, ADGRG1,
S100A4, ANO8, SERPINA1, HSPG2, F2RL3, CNTN1, HSPA1A, AREG, COL6A3, GLUL, GPX3, MAP1LC3A, PLXNB2, MSLN, MMP14, IFI27, SEMA4B, IFNLR1, NECTIN1, SORL1, GPR153, IRF7, SREBF1, LAMA3, ITGA5,
RORA, WNT7B, ITGB4, TRIOBP, SBNO2, MRC2, CIITA, SACK1A, DMBT1, FN1, ZNF467, VNN1, RADX, CRIP2, SCNN1A, NDNF, TNFSF15, AGRN, PLXNA1, GPRC5C, CXCL3, HES4, BCL9L, MNMIP1, RIN2,
PLPP2, DGAT2, ZBTB7B, TNS4, PODXL2, GPRC5A, NDRG1, IL6, SNX8, SORBS3, EGR1, MAMDC4, SLC4A2, ACAP3, LPAR1, HLA-DRB1, BCL3, CERCAM, SEMA7A, KLF13, CRLS1, KCNIP3, PPP2R2C, CCDC92, IQGAP3

Decreased expression (65):
ACTA1, MMP3, CHRNA1, NEXN, ITK, ANKRD26, ESF1, CPA3, CD33, PTPRR, TCF4, DMKN, POLR2J3, CSPP1, ZBTB20, EHD3, CST7, DHRS2, SAMD5, NSRP1, VGLL3, CYRIA, IL1RAPL1, SYT15, TNNC1,
IGSF6, ANKRD30B, ONECUT2, NRXN3, ANO2, MAP1A, CWF19L2, SNAPC1, GPR132, VCAN, CCDC88A, STON2, ANKRD12, SULT1C2, ANKRD11, PPIG, MAP9, MYL2, APOE, CCN3, SEMA3E, ANKRD36C, GPNMB, SERPINB2, PYGM,
LGR5, SCIN, AK5, CNPY2, CCDC148, ZC3H13, RBM25, CCDC102B, FAM217B, SCN2A, NRCAM, RBFOX3, ABI3BP, NAP1L3, CACNB2
